CPC007 A375 6H-BRD-K39345836-10.0
Homo sapiens, Enrichr library LINCS L1000 Chem Pert

Set type: genes differentially expressed after treatment with a drug or compound
Resource: https://clue.io/

Up-regulated or higher (58):
ABCF2, ACTG1, ACTL7A, ADCY2, ADRA1A, AHSG, ALDH1A3, ALDH1L1, ALDOB, APBA1, BBS4, C6orf62, CAPRIN1, CAPZA2, CASP1, CCL17, CEP97, CFH, CRBN, CRY2, DCUN1D4, DICER1, DNASE1L1, EPS8, GAS2,
GPR22, HDC, HEBP1, HEMK1, HLTF, HOMER2, HSP90B1, IL16, INTS9, ISG20L2, ITGB3, LOXL1, NCR1, NPBWR2, NR0B1, NR0B2, NR2F6, PMM2, PMPCA, PNLIPRP2, POLR2I, PTK2B, RARB, RBM23, SMC1A,
SPATA6, ST3GAL6, SYNGR3, XYLB, ZNF586, ZNF93, ZNHIT1, ZRSR2

Down-regulated or lower (26):
- MTCL1 (microtubule crosslinking factor 1)
- AKR1C1 (aldo-keto reductase family 1 member C1)
- LDAH (lipid droplet associated hydrolase)
- PKLR (pyruvate kinase L/R)
- RECK (reversion inducing cysteine rich protein with kazal motifs)
- EFCAB14 (EF-hand calcium binding domain 14)
- MVB12B (multivesicular body subunit 12B)
- PPP1R7 (protein phosphatase 1 regulatory subunit 7)
- ITPR1 (inositol 1,4,5-trisphosphate receptor type 1)
- LINC01565 (long independently transcribed non-coding RNA 1565)
- CNIH1 (cornichon family member 1)
- RTL8C (retrotransposon Gag like 8C)
- ISL1 (ISL LIM homeobox 1)
- KIAA0513 (KIAA0513)
- HLA-DMA (major histocompatibility complex, class II, DM alpha)
- RREB1 (ras responsive element binding protein 1)
- CACNB1 (calcium voltage-gated channel auxiliary subunit beta 1)
- ZNF862 (zinc finger protein 862)
- KIAA0509
- EBP (EBP cholestenol delta-isomerase)
- IL6ST (interleukin 6 cytokine family signal transducer)
- ZWILCH (zwilch kinetochore protein)
- TAF6 (TATA-box binding protein associated factor 6)
- DSN1 (DSN1 component of MIS12 kinetochore complex)
- H2BC8 (H2B clustered histone 8)
- SOX11 (SRY-box transcription factor 11)
